Organism: Mus musculus (genes given as human orthologs)
Source: ChEA3 benchmark signatures
Content: genes that go up after a single transcription factor is knocked out, knocked down or overexpressed (GEO study)

Genes (168):
SAMD9L CCDC122 CFAP91 IL12RB2 MGAT2 TBXA2R PLAC8 TNFRSF8 PERP FAM20A PGF GJA1 CLIC3 GLIPR1 CXCR2 MAF RDH10 PGLYRP1 PDCD1 S100A6 CCR5 RGS16 IFITM1 PCSK1 PKP3
ECM1 CCR7 CPNE2 EPCAM KCTD11 GPR174 EPHX1 CCNG1 CASP4 SERPINE1 PHLDA3 NABP1 ASB2 CD86 B3GNT8 CNIH2 SELL EMILIN2 ATP8B4 CSRP3 PMAIP1 PYHIN1 CKMT1A GBP2 NEB
KLRD1 TNFSF11 IL10 CD3G SEMA7A MIR142 ENPP2 CD200R1 PROS1 IZUMO1R SPP1 KLRC1 GPM6B HAMP FXYD7 PENK DUSP6 IL18 S100A11 PDE4A ADORA2B F2RL1 UBE2Q2 CCN4 CITED2
TNFSF8 MYO3B REEP2 CD80 BTG2 SDC4 STOM ARRDC4 KLF10 ENO1 TMEM163 S100A4 PRSS12 CAMK2B MAX DGKK OTUB1 SDC1 SCML4 PSD CRYBA1 ISG20 NGF TAFA3 PAK6
SERPINE2 NRN1 CXCR3 GM2A GBA1 OTOP3 VGLL1 TENT5A VAT1L IL7R DUSP2 BST1 SLC66A3 FGL2 GZMB MIR22HG ITGAX GPR15 MGST2 GLRX H19 SLC38A6 CACNB2 LGALS3 ZBP1
SESN3 SLAMF7 CASS4 DCXR MOXD1 INSIG1 GIMAP7 MGMT NLRP5 COX6B2 NKG7 XDH KLRK1 TNFSF4 GVINP1 CHIT1 PRICKLE3 CARMIL3 TPP1 TXNIP DRGX BCL2L11 NQO2 GPR83 GPR171
MIR155 SERPINB5 PIM1 SLAMF6 IER5 PIM2 ZMAT3 CAP1 MGLL AHNAK2 CD96 BMAL2 CSF1 ARHGEF3 KCNJ8 SERPINF1 FBXO46 GSN

Experiment: RORC KO MOUSE GSE27241 CREEDSID GENE 1686 UP
